CPC007 VCAP 24H-BRD-K24632213-10.0
Homo sapiens, Enrichr library LINCS L1000 Chem Pert

Set type: genes differentially expressed after treatment with a drug or compound
Resource: https://clue.io/

Up-regulated or higher (4):
- FBXO38 (F-box protein 38)
- GPRC5B (G protein-coupled receptor class C group 5 member B)
- NT5DC2 (5'-nucleotidase domain containing 2)
- YJU2 (YJU2 splicing factor homolog)

Down-regulated or lower (19):
FERMT2, PCBD1, EXT1, CYP1A2, DBP, AAGAB, KDM4A, CXCR5, MEAK7, PKIG, KIR3DL1, HSPG2, HTR5A, DTNA, NPR1, HIC2, ARHGAP22, FSD1, HAVCR1
